CPC001 HCC515 24H-am 404-10.0
Homo sapiens, Enrichr library LINCS L1000 Chem Pert

Set type: genes differentially expressed after treatment with a drug or compound
Resource: https://clue.io/

Up-regulated or higher (129):
- ABCB6 (ATP binding cassette subfamily B member 6 (LAN blood group))
- ACD (ACD shelterin complex subunit and telomerase recruitment factor)
- AKR1B1 (aldo-keto reductase family 1 member B)
- ALDH9A1 (aldehyde dehydrogenase 9 family member A1)
- ALDOA (aldolase, fructose-bisphosphate A)
- ALG12 (ALG12 alpha-1,6-mannosyltransferase)
- ARSD (arylsulfatase D)
- ATN1 (atrophin 1)
- ATP5F1D (ATP synthase F1 subunit delta)
- ATP6V0B (ATPase H+ transporting V0 subunit b)
- ATXN2L (ataxin 2 like)
- BAG3 (BAG cochaperone 3)
- BCLAF1 (BCL2 associated transcription factor 1)
- BICD2 (BICD cargo adaptor 2)
- BIN1 (bridging integrator 1)
- CAD (carbamoyl-phosphate synthetase 2, aspartate transcarbamylase, and dihydroorotase)
- CAST (calpastatin)
- CCND2 (cyclin D2)
- CD4 (CD4 molecule)
- CD44 (CD44 molecule (IN blood group))
- CDC40 (cell division cycle 40)
- CDH3 (cadherin 3)
- CDK7 (cyclin dependent kinase 7)
- CEP76 (centrosomal protein 76)
- CPD (carboxypeptidase D)
- CPOX (coproporphyrinogen oxidase)
- CTSE (cathepsin E)
- CXCL2 (C-X-C motif chemokine ligand 2)
- CXCR5 (C-X-C motif chemokine receptor 5)
- DBI (diazepam binding inhibitor, acyl-CoA binding protein)
- DICER1 (dicer 1, ribonuclease III)
- DNMT1 (DNA methyltransferase 1)
- DPT (dermatopontin)
- DTNA (dystrobrevin alpha)
- DUSP7 (dual specificity phosphatase 7)
- ECPAS (Ecm29 proteasome adaptor and scaffold)
- EPHX2 (epoxide hydrolase 2)
- FGFR4 (fibroblast growth factor receptor 4)
- FSD1 (fibronectin type III and SPRY domain containing 1)
- GCLC (glutamate-cysteine ligase catalytic subunit)
- GFUS (GDP-L-fucose synthase)
- GOLT1B (golgi transport 1B)
- GTPBP8 (GTP binding protein 8)
- H2BC8 (H2B clustered histone 8)
- HAVCR1 (hepatitis A virus cellular receptor 1)
- HNRNPR (heterogeneous nuclear ribonucleoprotein R)
- IER3 (immediate early response 3)
- IFT81 (intraflagellar transport 81)
- IGHM (immunoglobulin heavy constant mu)
- IGHMBP2 (immunoglobulin mu DNA binding protein 2)
- IL22RA1 (interleukin 22 receptor subunit alpha 1)
- IL6ST (interleukin 6 cytokine family signal transducer)
- INO80B (INO80 complex subunit B)
- IQCH (IQ motif containing H)
- IQSEC3 (IQ motif and Sec7 domain ArfGEF 3)
- ITGB1BP1 (integrin subunit beta 1 binding protein 1)
- ITGB5 (integrin subunit beta 5)
- ITGBL1 (integrin subunit beta like 1)
- ITPR1 (inositol 1,4,5-trisphosphate receptor type 1)
- JAG2 (jagged canonical Notch ligand 2)
- KCND3 (potassium voltage-gated channel subfamily D member 3)
- KCNQ2 (potassium voltage-gated channel subfamily Q member 2)
- KCTD7 (potassium channel tetramerization domain containing 7)
- KLHL26 (kelch like family member 26)
- KRT19P2 (keratin 19 pseudogene 2)
- KRT5 (keratin 5)
- LAMB1 (laminin subunit beta 1)
- LGALS8 (galectin 8)
- LGR4 (leucine rich repeat containing G protein-coupled receptor 4)
- LIMK2 (LIM domain kinase 2)
- LMO4 (LIM domain only 4)
- LMX1B (LIM homeobox transcription factor 1 beta)
- LOC145678
- LY75 (lymphocyte antigen 75)
- MAB21L1 (mab-21 like 1)
- MAGI1 (membrane associated guanylate kinase, WW and PDZ domain containing 1)
- MARS1 (methionyl-tRNA synthetase 1)
- MEAK7 (MTOR associated protein MEAK7)
- MLEC (malectin)
- MOCS2 (molybdenum cofactor synthesis 2)
- MPP3 (MAGUK p55 scaffold protein 3)
- NCAPD2 (non-SMC condensin I complex subunit D2)
- NFKBIB (NFKB inhibitor beta)
- NPAS2 (neuronal PAS domain protein 2)
- NPR2 (natriuretic peptide receptor 2)
- NPRL3 (NPR3 like, GATOR1 complex subunit)
- NRIP3 (nuclear receptor interacting protein 3)
- NRXN2 (neurexin 2)
- NT5C (5', 3'-nucleotidase, cytosolic)
- OGT (O-linked N-acetylglucosamine (GlcNAc) transferase)
- OR10J1 (olfactory receptor family 10 subfamily J member 1)
- OSBPL7 (oxysterol binding protein like 7)
- PPFIBP2 (PPFIB scaffold protein 2)
- PPIA (peptidylprolyl isomerase A)
- PPP2R5D (protein phosphatase 2 regulatory subunit B'delta)
- PRDM10 (PR/SET domain 10)
- PRDM16 (PR/SET domain 16)
- PREP (prolyl endopeptidase)
- PRR14 (proline rich 14)
- PRR16 (proline rich 16)
- PTPN13 (protein tyrosine phosphatase non-receptor type 13)
- QKI (QKI, KH domain containing RNA binding)
- RELB (RELB proto-oncogene, NF-kB subunit)
- RTN3 (reticulon 3)
- SFRP1 (secreted frizzled related protein 1)
- SIGLEC8 (sialic acid binding Ig like lectin 8)
- SMPD1 (sphingomyelin phosphodiesterase 1)
- SMYD3 (SET and MYND domain containing 3)
- SUB1 (SUB1 regulator of transcription)
- TACR2 (tachykinin receptor 2)
- TAF6 (TATA-box binding protein associated factor 6)
- TAFAZZIN (tafazzin, phospholipid-lysophospholipid transacylase)
- TAPBPL (TAP binding protein like)
- TAX1BP1 (Tax1 binding protein 1)
- TBC1D1 (TBC1 domain family member 1)
- TBX10 (T-box transcription factor 10)
- TCP11L1 (t-complex 11 like 1)
- TFEB (transcription factor EB)
- TIMP3 (TIMP metallopeptidase inhibitor 3)
- TJAP1 (tight junction associated protein 1)
- TM6SF1 (transmembrane 6 superfamily member 1)
- UBQLN2 (ubiquilin 2)
- UCP3 (uncoupling protein 3)
- WSB1 (WD repeat and SOCS box containing 1)
- YME1L1 (YME1 like 1 ATPase)
- ZBTB24 (zinc finger and BTB domain containing 24)
- ZFAND5 (zinc finger AN1-type containing 5)
- ZNF10 (zinc finger protein 10)
- ZNF33B (zinc finger protein 33B)

Down-regulated or lower (68):
ABCC3 ABHD2 ABHD5 ADAMTS7 AHNAK AKAP1 AKR1C1 APEH AQP1 ARHGAP15 ARHGAP35 ARID1A ARL4A ARL4C ARPP19 ASMT ATF4 ATXN7L1 BABAM2 BEND5 BLNK BLOC1S1 BRAP C19orf53 C6orf62
CASP10 CCDC33 CCDC40 CD86 CENPM CENPS CEP135 CHL1 CIB2 CLDN3 CLDN7 COPZ2 CPNE6 CRB1 CYP20A1 DDX19A DEPDC1 DLEC1 DNAAF2 EGFR EGR4 EHD1 EIF1AX ERBB3 ERN1
EVA1B FBL FDPS FXYD6 GABRA4 GLRX GUCY1B1 HADHB HESX1 KDELR2 KDSR NCK2 NTRK2 OXCT1 PRKACA SEC61A2 UTP25 YJU2
